Organism: Homo sapiens
Source: Enrichr library Proteomics Drug Atlas 2023
Set type: proteins whose abundance changes after treatment with a compound
Resource: https://www.nature.com/articles/s41587-022-01539-0

Up-regulated or higher (145):
GM2A, DBI, DAP, BANF1, TYMP, WASHC3, TSTD1, GDF15, RBMXL2, AREG, BLOC1S2, FAS, MDM2, ABCA2, TIMM13, NR4A2, TACSTD2, CD55, CLGN, BLOC1S4, MXRA7, CDK18, FBXL8, ULK1, SLFN5,
MED31, SH2B2, HINT3, SDHAF4, LGALS3, ATP5PF, COQ8A, SYTL1, CCND1, PCDH1, ERH, TCP11L1, DENND5A, GID8, TPM1, PTMA, NDFIP1, BMERB1, NOL3, SLC25A52, TNNC2, SBSN, CALM2, RABIF, EVPL,
DESI2, S100A6, ARL6IP6, TNFRSF6B, ASXL2, ADIRF, CLTB, NKAPD1, FSTL1, OPTN, SS18, ZNF776, LSM11, CDKN1B, PCBD2, F5, ATP9A, NUCB1, ADIPOR1, APOBEC3C, NUCB2, PFDN1, TNFRSF10B, MROH6, CDKN1A,
NFYB, AZGP1, SCAP, SKP1, CYBA, MYCBP, ACY1, FAM135A, R3HCC1L, IRF2, PPL, SOCS2, ABHD2, PEX19, ISOC2, BBS1, ABHD4, ZNF888, FBXL20, TANK, UROS, RRM2B, TERF2IP, IGFN1, SVBP,
PDCD4, CCN2, GLDC, NEU1, COX5A, MED22, TP53I3, POLR2J, SERPINE1, SLC43A2, FDXR, ARG2, OASL, RNASET2, IGFBP3, S100A2, RINL, LTBP3, PCBD1, TMOD2, MTHFR, LYPLA2, CDK10, PSAP, USP20,
CLCN3, TP53, LRP10, ICOSLG, CYP1A1, PUS10, TFPI, PPP1R15A, SGSH, TMEM263, BAG3, PIP, RTRAF, ZNF775, MT1E, MPV17L2, ALG10B, HERPUD1, PFDN5, PLAU

Down-regulated or lower (144):
ABHD17C, ADPRH, AMPD1, ANKRD44, ANKRD52, ARHGAP11A, ARHGEF39, ATAD5, ATMIN, AURKB, AXL, BMPR1B, BRCA1, CASP2, CCDC14, CCNB2, CDC25B, CDC25C, CDC37, CDC6, CDCA7, CDKN3, CDT1, CERK, CIC,
COL17A1, CPD, CUTA, DAAM1, DEPDC1, DIRAS1, DMD, DONSON, DOP1A, E2F2, EFCAB14, ELF4, ELOF1, FBXO42, FBXO5, FBXW9, FGFR1, FLYWCH1, G2E3, GABPB2, GAS6, GCH1, GINM1, GMNN, GPN1,
GPN3, HMBOX1, HMGCS1, HMMR, HYLS1, IFFO1, IQCB1, ITGB1BP1, JAGN1, KDELR3, KIF18B, KIF20B, KLHL18, KLHL2, KMT2B, KNSTRN, LEPROTL1, LRRC45, LTN1, LYSMD2, MAST2, MCPH1, METTL22, MITD1, MRC2,
MRPL35, MYL9, MZT2A, NAA40, NAGS, NAP1L1, NEIL3, NFE2L3, OGFOD3, OSBPL7, P4HTM, PCLAF, PHLPP2, PIGW, PKMYT1, PLEKHA7, PLK1, PML, PPFIBP1, PRDM4, PRG4, PRKRIP1, PRMT6, PRR11, PSIP1,
PSRC1, PTTG1, RAD51AP1, RAD54L, RADX, RHOBTB3, RPL37, SACK1D, SAPCD2, SEMA6B, SEPTIN5, SKA2, SLC19A2, SLC25A26, SLC38A2, SLC38A5, SLC7A6, SOX12, SPRTN, SUV39H1, TMCO6, TMEM161B, TMEM177, TMPO, TRIM38,
TRIM8, TSNARE1, TSPAN31, TSTD2, TTK, TYRO3, UBE3D, UCK2, VIM, WSB2, XRCC3, ZBTB39, ZC3H12C, ZDHHC6, ZNF28, ZNF692, ZNF746, ZNF749, ZNF827

Gene list: MPI-0479605-HCL
